Organism: Homo sapiens
Source: Harmonizome dataset LINCS L1000 CMAP Chemical Perturbation Consensus Signatures
Set type: small molecule perturbation
Association: gene-small molecule associations by differential expression of gene following small molecule perturbation
Measurement: gene expression by L1000 assay

Increased expression (216):
SPG11, PDZRN3, FBLN1, SMARCC2, METTL25B, LRP4, SKIC3, DPEP3, RSF1, SPON2, ACVR1, NBL1, N4BP1, ADGRG1, RECK, C1QTNF3, ROR1, CAVIN3, IL26, NPR2, PTPRG, PSMB9, ABCG1, PDGFRB, IFI16,
NLRP1, CTSF, COL16A1, PLEKHF1, UBE2L6, RUFY2, SNAI2, CTSL, MYO3A, TBL1X, NDE1, PSMB8, IFT140, ZNF532, ARHGEF2, IL15, PTGER2, RHOQ, LAMA4, SSPN, SOX15, ERBB3, RGS20, LMCD1, S100A4,
FMOD, PLXNC1, DSG2, FLT3LG, ORAI3, DCN, SERPING1, POPDC3, TRAPPC11, ARAP1, DUSP5, GALT, SERPINB6, SLC12A8, UBASH3A, TMCO6, BTN3A3, COLEC12, OSR2, ITPR3, MAGEA12, RPA1, PCYOX1L, SEMA3C, GABRR1,
KCNK15, RASSF9, BHLHE41, PRKD1, ATP6V0E1, ZNF112, RAB5B, DYNC2H1, ZNF334, COCH, TMPRSS15, TM4SF1, RUNX1T1, FOSL2, TCF12, CST1, MEAK7, VPS50, CLEC2D, GALK2, AHNAK, CASP4, ZNF415, NELFA, CLGN,
SMAD6, IL27RA, IFI35, TMEM258, USP3, HMGCL, MLPH, BICC1, ZKSCAN7, NELFE, ADAMTS5, TRPC1, IGF2R, SOX13, IDH1, BCAT2, CT62, FAM168A, IL2, IRS1, P2RY10, PLEKHA5, ZMYND8, ADNP, TNFSF12,
TSC22D1, PPIE, LDB1, VGLL3, TCEAL4, CARS2, TRIOBP, WIZ, MTMR3, CCN6, KLK2, KLK3, VCAN, ECH1, CREB5, IRF1, PSG3, VPS52, MRE11, GLT8D1, BMPR1A, UBXN1, ITGB5, PTGES, RABAC1,
PCOLCE, BAZ2A, SH3BP4, IGF1R, SSBP2, DNPEP, PFKM, TNFSF11, DLX4, AFDN-DT, GUCY1A2, CSTPP1, CDKN2A, DVL2, ZNF268, AMDHD2, GTF2IRD1, GBP2, DNPH1, PEX14, LY75, CORIN, LRP1, CPLANE1, DGKA,
BTN3A2, SLC44A4, HPN, LRBA, C14orf93, RELN, ELF4, TGFBI, REC8, PLA2G12A, RNF111, ABCC10, PRDM5, MED12, HTRA2, SEMA3D, PER3, NID1, MTMR7, PRCP, FAM186A, LMO7, MAGEB3, MMP13, CTDSP1,
PPIEL, CDC16, MANSC1, PLA1A, HDAC9, SHOX2, PGGHG, LRRC17, FGF13, MPZL1, SGCG, ATXN1, ACKR4, HSPA1A, MBOAT2, ORMDL2

Decreased expression (257):
RPIA, MSRA, ATP2B3, KPNA2, MS4A3, LGMN, NEUROD6, DEFA4, ARPC5L, RGS6, CRYAA, SPRING1, KIFC1, RNASE3, GRIN2C, GPR50, OLA1, HHEX, TNFRSF10D, RNF138, CALB2, SLC7A2, HOXA5, CCT8, GLE1,
ATOH1, SAA4, GPRC5D, ODC1, DNAJC7, HOXA4, PARM1, ICOSLG, BPI, FCGRT, TNFSF18, PGLYRP1, GRIN1, BMP8A, AKIRIN1, SRSF6, USP39, HAO2, ADGRA3, GABRD, DHDDS, PTP4A1, USPL1, RNF208, ACSM5,
RETN, GPR52, MPO, CAMP, MAX, PRG2, SUB1, CCNP, REM1, KCTD20, KCNQ3, RNASE2, ELANE, BIRC5, EIF2S1, NOX1, KRT9, DNASE1L3, SLC17A5, NTSR1, UTP3, FANCC, BMX, PRPS1, DHFR,
CNTN2, STMN4, CCDC15, PIP5K1A, DLST, NOCT, CHAT, TMEM183A, HPD, RNASET2, ZER1, RPS6KB1, DNAH6, PRAMEF10, PADI2, TEX13B, CTSG, TAOK2, KIF5A, SLC27A2, GLRX5, GPD1, DDAH1, NCAPH, RAB35,
CEACAM8, RNASEL, INPP5J, SLC12A3, POLE3, ADRB3, SYP, TFAM, MTPAP, RAB14, CA5A, DGCR5, NIP7, GTF3C4, APOC2, BEST2, AZU1, SERPINB8, EPX, CASR, HAT1, ASIC2, SFPQ, AAK1, SLC2A9,
NUDT21, PKMYT1, KIF15, NOL11, PAXBP1, SYK, ORM1, OLFM1, PSMD6, SLC5A2, USP14, ADORA3, PTRH2, NXPE4, ADAT1, RNASE6, ZNF507, KITLG, GET1, GORASP2, UBE2G2, DPF3, MOAP1, PLPBP, BTBD1,
MKI67, PPIG, SAMD4B, CNR2, YKT6, MS4A6A, PSMC4, FZD8, LZTFL1, CPNE6, DAPK2, CLPTM1, YY1, CD5L, ANGPT4, TIMM17A, MAK16, PRG3, SERPINB10, PTPRB, RBM25, KLHL29, LINC01587, GRM2, PTPRO,
GAL, NHLH1, FNTB, ENOSF1, TIPRL, IFNA17, KMT5A, POU5F1B, FOLR2, CENPA, ZNF286A, EMC9, DDX51, ATF6, TRPM6, FBXO5, MAPK10, SMC6, SLC6A13, HIF3A, SYT2, CD2BP2, CCL14, SCAMP5, DDX18,
ITIH2, PMP2, EPB41, BTNL3, APOE, URB2, CLN8, DNAJC9, MAPK8, SNN, GFI1, ETV1, CACNA1H, CDK1, CDC50A, HP1BP3, DNAAF5, SLC22A6, CLC, CADM3, AGO3, ASNSD1, TDG, KRTAP5-8, TAAR3P,
SLC8A2, NPHS2, PRKCE, PLK1, CD177, DNAJA4, NUFIP1, MAS1, TRIM25, LMTK2, MIS18A, GPHN, EXOSC9, F2RL2, NIPAL2, FGF1, SULT4A1, SNCB, NPAP1, EPHA4, HS6ST1, CITED2, MAPKAP1, RAB5C, ZC3H7B,
CDC6, LSG1, AHSP, NTRK2, SIGLEC5, TPSG1, TUBB4B

Gene set: BRD-K93316985
